# BRD-K65182930_NVP-AUY922_HCC515_24_h_3.33_um

Organism: Homo sapiens
Source: Harmonizome dataset LINCS L1000 CMAP Signatures of Differentially Expressed Genes for Small Molecules
Set type: small molecule perturbation
Association: gene-small molecule associations by differential expression of gene following small molecule perturbation
Measurement: gene expression by L1000 assay

Increased expression (94):
- 1060P11.3
- ABAT (4-aminobutyrate aminotransferase)
- ACTA1 (actin alpha 1, skeletal muscle)
- AGR2 (anterior gradient 2, protein disulphide isomerase family member)
- AKR1C1 (aldo-keto reductase family 1 member C1)
- AKR1C2 (aldo-keto reductase family 1 member C2)
- ALDH1A1 (aldehyde dehydrogenase 1 family member A1)
- ANGPT1 (angiopoietin 1)
- AZGP1 (alpha-2-glycoprotein 1, zinc-binding)
- C1orf115 (chromosome 1 open reading frame 115)
- CAMK2N1 (calcium/calmodulin dependent protein kinase II inhibitor 1)
- CARMIL1 (capping protein regulator and myosin 1 linker 1)
- CDK19 (cyclin dependent kinase 19)
- CES1 (carboxylesterase 1)
- CHRDL1 (chordin like 1)
- CKM (creatine kinase, M-type)
- CKS2 (CDC28 protein kinase regulatory subunit 2)
- CLEC3B (C-type lectin domain family 3 member B)
- COL4A5 (collagen type IV alpha 5 chain)
- CRABP1 (cellular retinoic acid binding protein 1)
- CRELD2 (CRELD disulfide isomerase 2)
- CRYAB (crystallin alpha B)
- DAPK1 (death associated protein kinase 1)
- DDX17 (DEAD-box helicase 17)
- DEPTOR (DEP domain containing MTOR interacting protein)
- DLK1 (delta like non-canonical Notch ligand 1)
- DNAJB1 (DnaJ heat shock protein family (Hsp40) member B1)
- DNAJC12 (DnaJ heat shock protein family (Hsp40) member C12)
- EIF4B (eukaryotic translation initiation factor 4B)
- ELF1 (E74 like ETS transcription factor 1)
- EPHX1 (epoxide hydrolase 1)
- ERMP1 (endoplasmic reticulum metallopeptidase 1)
- ERP44 (endoplasmic reticulum protein 44)
- FOLR1 (folate receptor alpha)
- FTH1 (ferritin heavy chain 1)
- FXR1 (FMR1 autosomal homolog 1)
- GADD45B (growth arrest and DNA damage inducible beta)
- GLUL (glutamate-ammonia ligase)
- GOLGB1 (golgin B1)
- GOLM1 (golgi membrane protein 1)
- GPC3 (glypican 3)
- GPM6B (glycoprotein M6B)
- GPX3 (glutathione peroxidase 3)
- GRB14 (growth factor receptor bound protein 14)
- GUCY1A1 (guanylate cyclase 1 soluble subunit alpha 1)
- HEY1 (hes related family bHLH transcription factor with YRPW motif 1)
- HLA-E (major histocompatibility complex, class I, E)
- HMBOX1 (homeobox containing 1)
- HMGCS1 (3-hydroxy-3-methylglutaryl-CoA synthase 1)
- HMOX1 (heme oxygenase 1)
- HSP90B1 (heat shock protein 90 beta family member 1)
- HSPA5 (heat shock protein family A (Hsp70) member 5)
- HSPA8 (heat shock protein family A (Hsp70) member 8)
- HSPD1 (heat shock protein family D (Hsp60) member 1)
- HSPH1 (heat shock protein family H (Hsp110) member 1)
- JAM2 (junctional adhesion molecule 2)
- KLHL24 (kelch like family member 24)
- LETMD1 (LETM1 domain containing 1)
- LTBP1 (latent transforming growth factor beta binding protein 1)
- MANF (mesencephalic astrocyte derived neurotrophic factor)
- MAOA (monoamine oxidase A)
- MAOB (monoamine oxidase B)
- MYCN (MYCN proto-oncogene, bHLH transcription factor)
- NEB (nebulin)
- NFE2L1 (NFE2 like bZIP transcription factor 1)
- P4HA2 (prolyl 4-hydroxylase subunit alpha 2)
- PDCD4 (programmed cell death 4)
- PDIA3 (protein disulfide isomerase family A member 3)
- PEG3 (paternally expressed 3)
- PIK3R3 (phosphoinositide-3-kinase regulatory subunit 3)
- PLA2G2A (phospholipase A2 group IIA)
- PROM1 (prominin 1)
- QPRT (quinolinate phosphoribosyltransferase)
- RCN1 (reticulocalbin 1)
- SAT1 (spermidine/spermine N1-acetyltransferase 1)
- SELENOP (selenoprotein P)
- SLN (sarcolipin)
- SNHG32 (small nucleolar RNA host gene 32)
- STK26 (serine/threonine kinase 26)
- SULT1A1 (sulfotransferase family 1A member 1)
- TBX3 (T-box transcription factor 3)
- TFDP2 (transcription factor Dp-2)
- THBS4 (thrombospondin 4)
- TIMP3 (TIMP metallopeptidase inhibitor 3)
- TNNC1 (troponin C1, slow skeletal and cardiac type)
- TRPS1 (transcriptional repressor GATA binding 1)
- TSPAN13 (tetraspanin 13)
- TTN (titin)
- UBFD1 (ubiquitin family domain containing 1)
- VWF (von Willebrand factor)
- XBP1 (X-box binding protein 1)
- ZC3H11A (zinc finger CCCH-type containing 11A)
- ZNF589 (zinc finger protein 589)
- ZNF91 (zinc finger protein 91)

Decreased expression (107):
ADRB2, AKAP12, ALDH1A3, ALOX5, ANXA2, AQP3, ARL4C, ASF1B, BHLHE40, BRCA1, CCL2, CD9, CDC25A, CDC42EP4, CDC45, CDC6, CDC7, CDCA4, CDH6, CDK2, CDKN1A, CDKN2A, CDT1, CENPU, CKLF,
DEGS1, DNMT1, DTL, DUSP6, EAPP, EFHD2, EIF5A, EMP1, ENC1, EPHA2, EPHB2, EZH2, FABP5, FEN1, FOSL1, GDF15, GINS1, GINS2, GREM1, HBB, HMBS, HNMT, ID2, IER3, IFI16,
ITGA6, KCTD12, LGALS1, LIF, MCM10, MCM3, MCM4, MCM5, MCM6, MCM7, MCUB, MELK, MET, MFHAS1, MMP7, MSH2, MYBL2, MYC, MYOF, NUP85, OLFM4, OSBPL10, PCNA, PCSK1, PHLDA1,
PHLDA2, PLAT, POLE2, PRIM1, PSPH, PXDN, REG1B, RFC4, RPS6KA1, RRM2, S100A6, SLC37A4, SPON1, SPRY2, SYNJ2, TCFL5, TFPI2, TK1, TM4SF1, TMEM158, TNC, TRIB2, TRIM2, TUBA4A, TYMS,
UBR7, UCHL5, USP1, VDR, VRK1, WSB2, ZWINT
